Organism: Mus musculus
Source: Enrichr library RummaGEO DrugPerturbations 2025
Set type: genes differentially expressed after treatment with a drug or compound
Resource: https://rummageo.com/

Up-regulated or higher (26):
Rexo2, Anxa3, Tspyl2, Slc29a1, Zfp185, Coq8a, Hnmt, Atp2b2, Mcidas, Pcdha11, Eya1, Lcn2, Il11ra1, Eps8, Lrp4, Smoc2, Nxph2, Asb13, Vcam1, Pnma8b, Prxl2a, Bpi, Tmem35a, Cd70, Sult1a1,
Tsku

Down-regulated or lower (123):
Nlrp10, Usp43, Gdf6, Baat, Onecut2, Map1a, Islr2, Fam110a, Nrcam, Trpm6, Ptgfr, Cryba4, Wwp2, Cgref1, Frmd5, Tpst2, Dok1, Megf10, Mdfi, Chrna2, Rin1, Cdsn, Ccn5, Porcn, Tmem71,
Plekhg4, Cdh15, Rnf180, Zg16, Il25, Col7a1, Tppp3, Tnc, Col8a1, Uchl1, Mmp10, Cdkn2b, Pcolce2, Sbsn, Ube2ql1, Ptprn, Gfi1, Olfml2b, Nags, Adgra1, Rims2, Ydjc, Cemip, Prph, Dpysl3,
Pcyt1a, Tnfrsf11b, Nap1l2, Avpi1, Inava, Tspan11, Cdkn1a, Mmp11, Timp1, Mmp14, Sfrp4, Dlx3, Mgst2, Inpp5j, Rpp25, Pnpo, Popdc3, Panx3, Septin5, Ramp1, Gpr39, Gpr139, Nudt4, Stmn4, Tpm4,
Sfrp2, Cryga, Crybb1, Anxa2, Kl, Rem2, Gpc1, Arhgef10l, Lrtm1, M1ap, Abcb1b, Wnt10b, Clstn3, Nrip3, Mbp, Slc35e4, Pdia4, S100a4, S100a6, B3glct, Cadm4, Kcnab3, Tex38, Cited4, Lrrfip1,
S100a3, Bean1, Krt82, Zfp786, Sdc1, Lmna, Klhl30, CNTNAP5, Mrap, Cish, Ecel1, Wnt7b, Prr7, Adarb1, Stard3nl, Gss, Ube2n, Scgb1c1, Prrx2, Fkbp5, Faxdc2, Brinp2, Txndc2

Gene set: GSE200502 2 V 1 TESTOSTERONE MOUSE
Study: GSE200502
